Gene set: esophagus squamous cell carcinoma DOID-3748 human GSE63941 sample 659
Species: Homo sapiens
Database: Enrichr library Disease Perturbations from GEO
Study: GSE63941
Set type: genes differentially expressed in disease samples or models against controls
Resource: http://www.ncbi.nlm.nih.gov/geo/

Up-regulated or higher (209):
RPLP0, CSTA, ERH, TATDN1, RPL8, LAPTM4B, RPL7A, ALDH3A1, RPL22, RPS21, ATP5MJ, RPS15, CKS2, TAGLN2, LTAP1, MPLKIP, HLA-A, PSMA6, CDK1, ZFAS1, RPL12, PPP1CA, TSPAN1, RPL3, S100A2,
RPL23A, RPL29, LGALS3BP, UGT1A4, HSP90AB1, F11R, SF3B6, NUSAP1, NDUFB9, RPS7, EEF1G, ACTB, UBE2C, VAMP8, CFL1, PPIA, CEACAM6, PDCD10, CDH1, RPL13AP6, AKR1C3, AGR2, PHB2, CTSH, PCLAF,
RPL30, GSTP1, UQCRH, ALDOA, RPS3A, S100P, ZWINT, HSPA5, PPT1, CYC1, KRT6C, NPM1, RPL31, CTSV, KARS1, KRT5, TSPAN13, RPS16, HMGN2, HSPB1, CLDN7, SLC25A5, MT-ND3, SNRPG, RPL13,
UGT1A10, RPS18, RPS5, S100A11, RPS20, MT-CO1, RPL39, FXYD3, THOC3, RPLP0P6, PCNA, MRPL3, RPS17, HSPE1, KRT14, SNRPB, GMNN, RFC4, SLC7A5, CKS1B, GAPDH, RPL36AL, RPL13A, PKM, ANXA8,
SFN, PSAT1, MAGEA6, NDUFA1, RPL32, MCM2, CSE1L, RPL38, RPL41, RPS29, RPL35A, TUBB, DCAF6, PSME2, S100A10, DSG2, ENO1, MAD2L1, FABP5, TRMT5, RPS2, ARPC3, RPSA, PTTG1, NDUFS6,
RPL18AP3, MT-ND2, AP2M1, RPL18, NIPSNAP2, RPS19, TRIM16, HNRNPH1, RPL24, LGALS7B, HLA-C, H3-3B, ID1, CHCHD2, COX7A2, UQCRFS1, TACSTD2, EEF1A1, MAGEA3, MIF, TXNIP, EPCAM, AKR1B10, ATP1B1, RPL6,
SEC61G, RPS27, KRT17, RPL34, MAL2, RPS14P3, RPL11, SPINT2, PFN1, SLPI, GGCT, ASS1, MTHFD1, RPL28, RPS11, DEK, KRT6A, RPA3, SNHG1, RPL26, IFI27, MIEN1, RACK1, NFKBIA, CD24,
NME7, MLF2, CCT2, HNRNPA1P10, BANF1, MT-CO2, RPS3, PPP1CB, PSMA4, HLA-B, FADD, EEF1A2, NDUFA8, TUBB4B, LOC100505937, MT-ND4, NONO, DSP, LCN2, CIAO2A, MT-ATP6, PTMAP5, RPS24, KRT18, RPL4,
H2AZ1, BSG, KRT19, RPL36A, RPL9, RPL35, RPL23, ANP32B, H3P6

Down-regulated or lower (390):
FLRT2, MALAT1, PAM, CAPN2, DEGS1, VGLL3, FST, FAM114A1, GREM1, NAP1L1, TGFBI, ADD3, NUPR1, SERINC1, PALM2AKAP2, THBS2, SMPDL3A, SERPINE2, RCN2, MAP4K3, RBMS1, ANXA5, COL1A1, MTCH1, FRMD6,
SYNC, MAGED1, TPM1, CCDC80, PCDH18, ADAMTS5, SELENOP, LUZP6, GLRX, TCF21, YIPF5, TALDO1, ALDH2, CCL11, BEX3, BDNF, PAMR1, CAPZA2, SPCS1, GASK1B, LPAR1, PTPRK, ISOC1, LSM1, BDKRB1,
RPS26, TMEM47, PCYOX1, NDN, MFSD1, SDCBP, SLC7A11, DPP4, SCP2, LUM, VCAM1, ADAM9, CD63, EIF4G2, UBE2Q2, SGK1, RDH10, TUBB6, ACTR10, CSRP2, LBH, VEGFC, TMBIM4, NEK7, TGFBR2,
MT1E, RPL36, YWHAB, F3, RRAGA, TMEM200A, GSTO1, CAP1, FGF7, LOC100505584, SPARC, OLFML3, TRPA1, TRAM1, CCL2, CTSL, AP3S1, RND3, DPYSL2, UBQLN2, PLAT, CDC50A, PLPP1, ACTG1, CREG1,
IGFBP3, LAMB1, NBPF11, FOXF1, ARLN, LAPTM4A, TWSG1, TGFB1I1, THBS1, BAG3, WNT5A, ACKR3, PAPSS2, PTN, NEXN, CTSK, PSD3, TFPI, RFTN1, TMEM98, TIMP2, FAM8A1, RSPO3, CCN2, ATP6V1E1,
ZFPM2, SH3BGRL, CD81, NARS1, EXT1, RASSF2, ASNSD1, IL33, CLEC2B, ROBO1, STC2, KCTD12, LTBP2, FAT1, CCNG1, FN1, RBPJ, FTL, RAI14, ARF4, NABP1, SEPTIN11, SMURF2, GABARAP, CSDE1,
FBLN5, CORO1C, POSTN, DYNLT3, NDUFS5, SLC38A2, SEC23A, C12orf75, COL1A2, RARRES2, HIF1A, SELENOF, MMD, BASP1, UGDH, PRRG1, NCKAP1, PRDX6, MGST1, PEBP1, MRFAP1, ALDH1A1, CXCL6, COL5A2, STAT1,
SLC16A4, EID1, CD59, SST, PGRMC2, MYL12A, FBN1, TNFRSF11B, UCHL1, VCL, LTBP1, MSN, RGS2, AK3, NCOA4, VIM, WLS, GADD45A, LAMC1, EPAS1, KDELR2, RCAN2, PGAM1, ACO1, SRPX,
MMADHC, PPP2CB, MXRA7, RHOBTB3, ADI1, IGFBP6, PRNP, FSTL1, DAB2, EMP1, TMEM45A, FGL2, TUBA1A, S100A4, AIDA, ADM, EEF1B2, TIMP1, CEMIP, CAV1, LASP1, TPST1, ASPH, PMP22, TFPI2,
PTP4A2, TMEM263, ARMCX1, HEG1, GARS1, MIR100HG, EDIL3, CSGALNACT2, LOX, CDK2AP1, CTHRC1, FAP, DCN, GPX8, OPTN, SQOR, PEA15, STOM, PALLD, CLDN11, MMP1, MIR22HG, GJA1, AKR1B1, PRKAR2B,
GPNMB, TNFAIP6, SNAI2, IL1R1, PPIB, EDNRB, PDGFRA, DYNC1I2, WIPI1, TXNRD1, VAMP7, RTN4, LAMP1, TMEM14C, YWHAG, BTBD1, NBPF9, FBN2, IGFBP7, MMP2, GNG12, SPON2, SUMO2, MT1H, CTSC,
TCEAL4, NQO1, NORAD, SPOCK1, FHL2, IFITM2, MT2A, ITGB1, DYNLT1, IARS1, TMTC1, NR2F1, PLOD2, TRIM22, CYBRD1, ATP6AP2, HEBP1, SLC39A6, ASAH1, MSMO1, HTRA1, ADH5, ZMAT3, RPS4Y1, C1S,
HEXB, TPM2, SEC31A, CKAP4, EFEMP1, CDIPT, GNG11, CD302, ANGPTL2, SBDS, GBP3, OAT, ANTXR1, NNMT, COL3A1, RCN1, PPP1R3C, HADHB, GTF2IP1, DDR2, DDX5, GBE1, DKK3, TUBB2A, VCAN,
PTX3, TCEAL9, MAN1A1, TAX1BP3, NPTN, PXDN, ADAMTS1, LHFPL6, PLPP3, OST4, FHL1, ISCU, TDP2, CALD1, SULF1, GPX1, C1R, THY1, EFEMP2, RAB13, MT1HL1, OSTC, ZMPSTE24, MYLK, CYB5R3,
ID2, IGFBP5, FTH1, IRF2BPL, CDR2, S100A6, RNF11, ANXA1, CYP1B1, TMSB10, SNX18, FZD7, SARAF, ITGAV, NID2, LXN, PRDX4, MMP3, MT1X, CXCL1, NBPF15, GCLM, ARL6IP5, IL6ST, PTTG1IP,
TMEM176A, ACVR1, COL6A3, TMSB4X, GABARAPL1, BNIP3L, SLC2A10, TMEM123, BLOC1S5, TM2D2, C5orf15, RPS27L, RNASEK, CCN1, CTR9
